# CPC014 PC3 24H-m9948-10.0

Organism: Homo sapiens
Source: Enrichr library LINCS L1000 Chem Pert
Set type: genes differentially expressed after treatment with a drug or compound
Resource: https://clue.io/

Up-regulated or higher (65):
ATP2B4, GOSR1, REG1CP, FAM53B, ACO2, EHD2, GFAP, ADGRB1, ZNHIT1, BFSP2, DNAJC24, BSPRY, POLR1HASP, PLSCR3, CYP2A6, ZNRF4, ZNF787, PHGDH, ABCF1, NREP, ZNF93, IGHM, CIB2, FHL2, LMX1B,
ZNF783, ZNF79, ZYX, BRAP, AFF3, GEMIN4, WDR26, ADRB3, ZNHIT6, ZP2, MELK, ZNHIT2, ALX3, APRT, ZRSR2, KPLCE, HSP90B1, ZNHIT3, BCL7A, HLA-DQB1, NSUN3, DICER1, SYNE2, RHOV, ZSCAN12,
CDKN2A, ZSCAN16, DPM2, AK2, ZNF839, RITA1, CCNF, GSK3A, ZNF586, CAPN1, ZZEF1, ZPBP, ZNF84, CASP6, CYFIP1

Down-regulated or lower (53):
PRRC2C, HOXA5, TPI1, ABR, ANK1, TM4SF1, APLNR, FERMT2, IL6ST, H2BC8, CDT1, CDC14B, HDGFL3, CYLD, AKT1, ASAP2, ARMH3, MSX1, TRIM2, GJB3, SKP1, KDM6A, CD55, IFT74, DNAI2,
CREB3L1, APMAP, CEP68, NRXN3, ASS1, CDKN2D, CREBBP, ARID4B, EN2, INTS3, ARPC2, GABRG2, HNRNPH3, CTNNAL1, QTGAL, OTUB1, BIN1, CD209, CHN2, PGM5, ATF1, DGCR6L, BIRC3, KLHDC8A, EHD3,
DNASE2, UCP3, ABCC3
